Set: LJP006 HS578T 3H-WYE-125132-0.12
Species: Homo sapiens
Database: Enrichr library LINCS L1000 Chem Pert
Set type: genes differentially expressed after treatment with a drug or compound
Resource: https://clue.io/

Up-regulated or higher (44):
- ABCA8 (ATP binding cassette subfamily A member 8)
- ARHGAP29 (Rho GTPase activating protein 29)
- ARID5B (AT-rich interaction domain 5B)
- ARL4C (ARF like GTPase 4C)
- AZGP1 (alpha-2-glycoprotein 1, zinc-binding)
- CBLB (Cbl proto-oncogene B)
- CCNG2 (cyclin G2)
- CD36 (CD36 molecule (CD36 blood group))
- CD59 (CD59 molecule (CD59 blood group))
- CEBPD (CCAAT enhancer binding protein delta)
- CHRDL1 (chordin like 1)
- DUSP6 (dual specificity phosphatase 6)
- EGR1 (early growth response 1)
- EGR3 (early growth response 3)
- FOSB (FosB proto-oncogene, AP-1 transcription factor subunit)
- FOXO1 (forkhead box O1)
- FST (follistatin)
- FZD7 (frizzled class receptor 7)
- HBP1 (HMG-box transcription factor 1)
- IKZF1 (IKAROS family zinc finger 1)
- ITGA6 (integrin subunit alpha 6)
- ITPRID2 (ITPR interacting domain containing 2)
- KLF6 (KLF transcription factor 6)
- KRT14 (keratin 14)
- KRT17 (keratin 17)
- LAMA3 (laminin subunit alpha 3)
- LPAR6 (lysophosphatidic acid receptor 6)
- MAFB (MAF bZIP transcription factor B)
- MDFIC (MyoD family inhibitor domain containing)
- MYC (MYC proto-oncogene, bHLH transcription factor)
- OSBPL1A (oxysterol binding protein like 1A)
- PAN2 (poly(A) specific ribonuclease subunit PAN2)
- PDGFC (platelet derived growth factor C)
- PTHLH (parathyroid hormone like hormone)
- PXDN (peroxidasin)
- SCGB2A2 (secretoglobin family 2A member 2)
- SORL1 (sortilin related receptor 1)
- SOSTDC1 (sclerostin domain containing 1)
- SOX4 (SRY-box transcription factor 4)
- TFPI (tissue factor pathway inhibitor)
- TM4SF1 (transmembrane 4 L six family member 1)
- TNC (tenascin C)
- TNFSF10 (TNF superfamily member 10)
- WWTR1 (WW domain containing transcription regulator 1)

Down-regulated or lower (41):
ACAT2, ANP32A, APOE, AQP3, ARF3, ASS1, BASP1, BEX4, C3, CCND2, CCND3, CDC25A, CHAC1, CLPTM1, CLTB, CXCL5, DDIT4, FABP5, GUCY1A1, HILPDA, HSPA1A, ID1, IGFBP4, IL1R2, ITGB1BP1,
KRT18, LEF1, NOP16, PBX3, PODXL, PPP1R3C, PTGDS, RRS1, S100P, SLC7A5, SORD, SPOCK2, STC1, TRAPPC3, UCHL1, UFD1
